Set: Darolutamide_A-427
Species: Homo sapiens
Database: Harmonizome dataset Tahoe Therapeutics Tahoe 100M Perturbation Atlas
Description: Darolutamide perturbation in A-427 cell line (Tahoe Therapeutics)
Set type: drug perturbation
Association: gene-drug perturbation associations by differential expression of gene following drug perturbation
Measurement: gene expression by RNA-seq

Increased expression (100):
SLC2A3 HSP90AB1 AREG PCBP2 PABPC1 NPM1 ERRFI1 KIF5B ECT2 FXR1 ANXA1 NEK7 TOP2A CCNL1 KDM3A MED13L XPO1 EIF4A2 PICALM CXADR CRISPLD1 HNRNPA2B1 PUM2 PDK4 MLLT10
CRIM1 GPBP1 SRRM1 EPHA6 POTEF ARHGAP12 TPI1 USP9X HNRNPA1 DST CLDND1 BIRC6 SPAG9 GJA1 ADAM9 PPP2R2A PCM1 HSPD1 TFG OXR1 CKAP5 MATR3 ZNF292 TEAD1 MGAT4C
EDN1 OGA PLK2 EGLN1 PSMD2 CSNK1A1 PUM1 KLHL24 BRWD1 QKI TNPO1 NCKAP1 CPOX TMBIM6 DHX36 RB1CC1 CHD1 BIRC3 RBPJ EEF2 CEP192 EIF3A IPMK ARL5B ARRDC3
PJA2 AKT3 AKAP9 RNF145 NUCKS1 ATP2C1 USP34 PIK3CA YTHDC1 ERBB4 EIF4G1 HNRNPU SPDYA GASK1B RAD21 MEMO1 DHX15 THOC1 SERINC3 LUC7L3 SET TBK1 BNIP3L KMT2C SBNO1

Decreased expression (100):
GAPDH SEMA3A NLGN1 TMSB10 VIM SCD HMGA2 ACTG1 TPT1 RPL35A FTL LRRTM4 RPS8 PDE4D SMURF2 ZNF804A PCDH7 EGR1 HMGA1 DPYD TAS2R14 RAB7A HSPA5 EHBP1 RPL34
RPS29 JMJD1C NHSL1 RPS23 ANKRD12 PITPNC1 RPS6 PTMA ASPH L3MBTL4 RIMS2 RPS27A BCHE INTS6 CCND1 RASAL2 HSP90B1 CUX1 RPLP1 SERPINB2 IFIH1 RPL9 RPL37A RPL38 TUBA1B
AGAP1 RPL23 ROBO2 S100A10 RPS15 KCNQ5 NAV3 SEMA3C IMMP2L RPL19 VTI1A AHNAK GNB1 MYL12B YAP1 RPS19 CUBN ERO1A RPS24 SRGAP1 MAP1B MSRB3 MACF1 COMMD10 RPS27
PRDX1 RPL37 LRRC23 EGFR MTAP CMSS1 CDH12 AKAP12 NABP1 RPL31 HMGB1 ADIPOR2 ANK2 MAP1LC3B PRKCE MTHFD1L CSMD3 ERC1 RPL26 DIAPH2 KPNB1 GNAS DNAH14 CMIP RPS21
